Organism: Homo sapiens
Source: Harmonizome dataset LINCS L1000 CMAP CRISPR Knockout Consensus Signatures
Set type: gene perturbation
Association: gene-gene associations by differential expression of gene A following perturbation of gene B
Measurement: gene expression by L1000 assay

Increased expression (249):
PPP1R3C RNASE1 DNAJA3 F13A1 HS2ST1 SEMA4C NMU ICMT TMEM45A IGFBP5 ZW10 S100A9 KIF20A CHI3L1 TFF3 DDIT3 LRIG1 PID1 ELANE RTN2 VKORC1 OLFML3 TIMM9 NUCKS1 NETO2
C4BPA CDC7 NPTX2 CYP2B6 RAPGEF5 CDC42EP3 ELP1 SPINK1 LSM5 SFTPB NOTCH2 PGAM1 GATM OIP5 CTSG SHCBP1 NLGN4X CCL20 CHN1 GSE1 NUPR1 VSIG4 PLP2 UBR7 FGFR3
TMED5 BEX1 RPS4Y1 ACLY ERLIN1 TPSAB1 G3BP1 SAP30 MAP2K1 CDC42 BMI1 NCAM1 CPE SRD5A1 INPP5A DNMT1 APOA1 DEFA5 SUB1 E2F8 GSTM3 LMO2 NCAPD3 ESPL1 CDC45
SLC75A1 CNOT2 REV1 SST POLE2 AHNAK MECOM DLK1 PRC1 SLC37A4 TBL1X JADE1 INSR MT1E PARP1 TPBG HNRNPA1 TGFBI HCRT EMP3 SNRNP200 PDZD8 IGFBP2 RAD51AP1 POLR2I
CRTC3 FBXO5 GSTT2 IGF2BP3 ITGA5 CNN3 PGCKA1 FGG WNT5A PCSK6 HMGB3 DEFA6 ADGRL3 HOXB6 CHSY1 THAP7 HOXC6 LORICRIN BRD4 NDP NIBAN1 FOXM1 FABP6 MOCOS GREB1
CIT HYOU1 MCM6 TUBA4A AGPAT5 PRPF8 CPM MEIS2 PITX3 AMMECR1 LYVE1 SDC2 PIMREG ESYT1 EPHX1 ANP32E AFG2B EREG ESR1 SFTPA2 LEPROT LEF1 NR2F6 CBX5 FGFR2
DDAH1 TMEM109 INHBE NTS TGFBR3 GLS2 TENT4A EMX2 TCFL5 EIF5B CD163 MID1IP1 EIF4G1 COMT CIAPIN1 PRDX2 PMS1 MT3 NCKAP1 PSAT1 TMX1 RLIG1 C1QB PRKD3 SKP2
CTPS1 MYBL1 PAPOLA NPY GALNT1 MCM3 EMP2 DMD TCN1 ACSL1 KAZN CD209 CREG1 GNPAT TMEM147 PIP4K2A APOB HADHA RSBN1 ADGRA3 COQ2 METTL17 SPC25 PI4KA POLR3B
SNTB1 NOTCH3 GALNT10 MT1M MTMR2 SLC30A1 REEP1 IDH2 RNASE2 HAL RORA SERPINA1 MCFD2 CDCA4 H1-0 RAB8A SMARCA4 HPN IL1R1 MDN1 LRRC47 DPYSL3 SDF2L1 GAS1 AKAP8
BACE1 SRRM1 CNOT9 TBC1D9B EI24 NFYC NPRL2 DEXI SUPT16H ANO3 KIF15 TYROBP LRRFIP1 NAA15 WDR12 HDAC4 CA12 HP FADS1 PDE8A SGMS1 TAF15 TMEM177 SRPRA

Decreased expression (250):
ATF3, IFI27, FABP4, PCNA, CCN2, CDKN1A, CXCL13, CRYAB, GPRC5A, LTF, SAT1, SLC25A46, XIC, H2AC6, MNAT1, BEX4, CSTA, TFF1, PALLD, CKS2, PERP, NEDD9, CD52, KRT14, THBS2,
TFPI2, TM4SF1, NPIPB3, SPARC, DSP, ISG20, MXRA5, KRT15, DMTF1, SLC1A1, HSPA1A, DSTN, TCIM, PTPRK, RAB11FIP1, EPCAM, ACTA2, MVP, CLIC3, ABCG2, MZB1, PLAAT3, ASS1, KRT5, HSPA6,
PTHLH, MSMB, NEBL, PIP, IL2RG, TRIM16, S100P, TNFRSF21, PSMD10, BTG2, INHBA, POSTN, CTSB, DNTT, CXCL9, MIR22HG, PXDC1, ZNF185, MALL, ENPP1, CXADR, GPX3, F2RL1, OSBPL10, TPD52,
CCNA2, ZKSCAN1, FHL1, KCNJ16, ANXA3, IRF7, RASSF2, WIPI1, FAM107A, MCAM, CDK14, RIN2, AKAP12, LAMB1, CTSK, CCNG2, KRT19, EPS8L2, CEACAM1, LPXN, RSAD2, TMEM230, NR4A1, RARRES2, CES1,
GNG11, ARMCX6, ELF3, MCUR1, ADM, PIP5K1B, SLC7A5, NRCAM, TSPAN1, CLU, AKAP9, DUSP5, AMIGO2, PSMB9, DLD, CYBA, E2F2, KRT7, IL32, TMEM100, ZMAT3, SIK1, BAMBI, VNN1, STX3,
TJP2, CCNB1, HMGA1, LUM, NQO2, TRIB3, AEBP1, POU2AF1, CLDN8, UCHL1, CAPG, TSPAN13, MME, ASPN, SPINT2, G0S2, CASD1, GALNT6, SAMD9, PTPRCAP, SEL1L3, ZBED2, CLDN7, POLR2D, TRIM22,
RFTN1, UBE2L6, TRIM38, ZBTB20, ZNHIT1, HBP1, COG5, MAL, COL10A1, PLIN1, AGR2, FILIP1L, RGS5, CLDN3, AIM2, LTB, TRIP6, STX7, ALDH3A1, CD59, THBS4, GABARAPL1, MUC5AC, GABRP, MAP7,
PRNP, TALDO1, ECM1, CTSS, MET, KRT18, PSAP, PDE8B, HTR2B, EDN1, CD36, LRRC15, SULT1C2, RCAN1, NVL, RRAGD, HSPB1, VPS37B, NAMPT, CD79B, TCF4, ITGB4, TAP1, COG7, ZFAND5,
MX1, SCGB2A2, SLC18A1, SPRED2, CDS2, ARMCX1, PSCA, GATAD1, NR4A3, SRPX, HSPB8, TMEM243, AZGP1, COL6A3, PNMA2, COX7A1, APOLD1, ADIPOQ, CAMK2N1, FABP7, GUCY1A1, SLC16A6, ITM2C, LY75, GPNMB,
MAFB, KRT13, MRPS33, MARCKSL1, LMCD1, ITGA6, FRMD4B, ALDH1A1, SH3TC1, POLR2J, CTSD, IRS2, EGR1, TG, BPGM, TXNIP, CYP24A1, SLC44A4, SRC, HMGCS1, CDH1, TMEM140, LAMC2, MGP, KLHL24

Set: PGK2
phosphoglycerate kinase 2. This gene is intronless, arose via retrotransposition of the phosphoglycerate kinase 1 gene, and is expressed specifically in the testis. Initially assumed to be a pseudogene, the encoded protein is actually a functional phosphoglycerate kinase that catalyzes the reversible conversion of 1,3-bisphosphoglycerate to 3-phosphoglycerate, during the Embden-Meyerhof-Parnas pathway of glycolysis, in the later stages of spermatogenesis.[provided by RefSeq, May 2010] (NCBI Entrez Gene Database, 5232)
Link: https://ncbi.nlm.nih.gov/gene/5232
